CPC019 HA1E 6H-BRD-K31688005-10.0
Homo sapiens, Enrichr library LINCS L1000 Chem Pert

Set type: genes differentially expressed after treatment with a drug or compound
Resource: https://clue.io/

Up-regulated or higher (65):
- GAPDH (glyceraldehyde-3-phosphate dehydrogenase)
- MAP3K3 (mitogen-activated protein kinase kinase kinase 3)
- CBLL1 (Cbl proto-oncogene like 1)
- FAM234B (family with sequence similarity 234 member B)
- PPIA (peptidylprolyl isomerase A)
- AP3S2 (adaptor related protein complex 3 subunit sigma 2)
- LOX (lysyl oxidase)
- TAF6 (TATA-box binding protein associated factor 6)
- FZD2 (frizzled class receptor 2)
- NPRL3 (NPR3 like, GATOR1 complex subunit)
- SOX4 (SRY-box transcription factor 4)
- TESK1 (testis associated actin remodelling kinase 1)
- GNAT1 (G protein subunit alpha transducin 1)
- TEAD3 (TEA domain transcription factor 3)
- HNRNPA3 (heterogeneous nuclear ribonucleoprotein A3)
- BMAL1 (basic helix-loop-helix ARNT like 1)
- ZNF821 (zinc finger protein 821)
- ZNF83 (zinc finger protein 83)
- NPM1 (nucleophosmin 1)
- ITM2B (integral membrane protein 2B)
- QKI (QKI, KH domain containing RNA binding)
- IRF1 (interferon regulatory factor 1)
- HLA-F-AS1 (HLA-F antisense RNA 1)
- PATJ (PATJ crumbs cell polarity complex component)
- ESR1 (estrogen receptor 1)
- ASMTL (acetylserotonin O-methyltransferase like)
- NTRK2 (neurotrophic receptor tyrosine kinase 2)
- ITGA2B (integrin subunit alpha 2b)
- CDK16 (cyclin dependent kinase 16)
- NPAS2 (neuronal PAS domain protein 2)
- KIAA0319L (KIAA0319 like)
- HUNK (hormonally up-regulated Neu-associated kinase)
- TM4SF1 (transmembrane 4 L six family member 1)
- LEPR (leptin receptor)
- XPNPEP2 (X-prolyl aminopeptidase 2)
- MIS18A (MIS18 kinetochore protein A)
- ALDH7A1 (aldehyde dehydrogenase 7 family member A1)
- THAP9 (THAP domain containing 9)
- OSM (oncostatin M)
- PTPN12 (protein tyrosine phosphatase non-receptor type 12)
- DNAJC6 (DnaJ heat shock protein family (Hsp40) member C6)
- TAPBPL (TAP binding protein like)
- KIF18B (kinesin family member 18B)
- HTR3A (5-hydroxytryptamine receptor 3A)
- ZNF646 (zinc finger protein 646)
- PTGDR (prostaglandin D2 receptor)
- ECPAS (Ecm29 proteasome adaptor and scaffold)
- GLRX (glutaredoxin)
- TANK (TRAF family member associated NFKB activator)
- DKFZP434A062 (uncharacterized LOC26102)
- ZWILCH (zwilch kinetochore protein)
- SERPINA6 (serpin family A member 6)
- PPP1CA (protein phosphatase 1 catalytic subunit alpha)
- ACVR1B (activin A receptor type 1B)
- WASHC3 (WASH complex subunit 3)
- TF (transferrin)
- CDK19 (cyclin dependent kinase 19)
- PNLIPRP2 (pancreatic lipase related protein 2 (gene/pseudogene))
- PPFIBP2 (PPFIB scaffold protein 2)
- RASA1 (RAS p21 protein activator 1)
- TDRD3 (tudor domain containing 3)
- HTR2C (5-hydroxytryptamine receptor 2C)
- NFIB (nuclear factor I B)
- SOS2 (SOS Ras/Rho guanine nucleotide exchange factor 2)
- DYRK3 (dual specificity tyrosine phosphorylation regulated kinase 3)

Down-regulated or lower (56):
SFN, ZRSR2, ZSCAN12, CNOT6, ABCE1, BAD, BBX, FUT6, AFM, PPIL2, ZNF839, EVA1B, ZPBP, CPNE3, FXR1, GBE1, GATA3, CRYZ, SDHB, SPX, CCDC59, IGSF9B, ADGRE5, AMIGO2, ARHGAP25,
FASTKD1, EAF2, PNKP, ZNF93, SPDEF, NPEPL1, YJU2, TFDP1, REX1BD, RPP38, ZNHIT1, ABCF3, ZZEF1, ACYP2, ASAP3, PLXND1, CRIPT, FRMPD4, SGF29, ZP2, ZYX, LDB3, CUL4B, ZNF84, POLR1HASP,
HCG4, HMG20B, DENND3, ZNRF4, DDR1, ZSCAN16
